Organism: Homo sapiens
Source: Harmonizome dataset LINCS L1000 CMAP Signatures of Differentially Expressed Genes for Small Molecules
Set type: small molecule perturbation
Association: gene-small molecule associations by differential expression of gene following small molecule perturbation
Measurement: gene expression by L1000 assay

Increased expression (11):
- NR4A3 (nuclear receptor subfamily 4 group A member 3)
- BCHE (butyrylcholinesterase)
- KRT14 (keratin 14)
- RAB11FIP1 (RAB11 family interacting protein 1)
- GGH (gamma-glutamyl hydrolase)
- GBP1 (guanylate binding protein 1)
- CKB (creatine kinase B)
- LGALS2 (galectin 2)
- KLF6 (KLF transcription factor 6)
- HSPB8 (heat shock protein family B (small) member 8)
- KRT5 (keratin 5)

Decreased expression (6):
MBNL2 NT5E SLC16A3 TBC1D31 WNT5A ZHX2

Gene list: BRD-K66634822_-666_HT29_6.0_h_10.0_um
